# APD668

Organism: Homo sapiens
Source: Harmonizome dataset DeepCoverMOA Drug Mechanisms of Action
Set type: drug perturbation
Association: gene-small molecule associations by differential expression of gene following small molecule perturbation
Measurement: protein expression by mass spectrometry

High expression (100):
- NR1D2 (nuclear receptor subfamily 1 group D member 2)
- ADARB1 (adenosine deaminase RNA specific B1)
- AOC1 (amine oxidase copper containing 1)
- QTGAL (queuosine-tRNA galactosyltransferase)
- TNKS2 (tankyrase 2)
- CEP290 (centrosomal protein 290)
- DAAM1 (dishevelled associated activator of morphogenesis 1)
- MAP1A (microtubule associated protein 1A)
- TSC22D4 (TSC22 domain family member 4)
- ZNF724 (zinc finger protein 724)
- RNF146 (ring finger protein 146)
- ABHD2 (abhydrolase domain containing 2, acylglycerol lipase)
- MACIR (macrophage immunometabolism regulator)
- NRP1 (neuropilin 1)
- KLHL5 (kelch like family member 5)
- KATNIP (katanin interacting protein)
- FBXO31 (F-box protein 31)
- TRABD (TraB domain containing)
- KBTBD8 (kelch repeat and BTB domain containing 8)
- STC2 (stanniocalcin 2)
- ATMIN (ATM interactor)
- PLEKHM1 (pleckstrin homology and RUN domain containing M1)
- ZNF771 (zinc finger protein 771)
- EREG (epiregulin)
- CYP51A1 (cytochrome P450 family 51 subfamily A member 1)
- ZNF776 (zinc finger protein 776)
- DIP2C (DIP2 acetate--CoA ligase C (putative))
- ZNF777 (zinc finger protein 777)
- EGR1 (early growth response 1)
- ANTKMT (adenine nucleotide translocase lysine methyltransferase)
- RELCH (RAB11 binding and LisH domain, coiled-coil and HEAT repeat containing)
- PLEKHG4 (pleckstrin homology and RhoGEF domain containing G4)
- TRIM14 (tripartite motif containing 14)
- R3HDM2 (R3H domain containing 2)
- SNTB1 (syntrophin beta 1)
- XYLB (xylulokinase)
- BLZF1 (basic leucine zipper nuclear factor 1)
- TTC39B (tetratricopeptide repeat domain 39B)
- SLC3A2 (solute carrier family 3 member 2)
- NEDD4 (NEDD4 E3 ubiquitin protein ligase)
- NIBAN1 (niban apoptosis regulator 1)
- PIAS3 (protein inhibitor of activated STAT 3)
- SLC7A11 (solute carrier family 7 member 11)
- PCK2 (phosphoenolpyruvate carboxykinase 2, mitochondrial)
- ADGRA3 (adhesion G protein-coupled receptor A3)
- GOLGA4 (golgin A4)
- IKZF5 (IKAROS family zinc finger 5)
- IFT54 (intraflagellar transport 54)
- PRR14L (proline rich 14 like)
- SLC1A4 (solute carrier family 1 member 4)
- NBEAL1 (neurobeachin like 1)
- CCDC71L (coiled-coil domain containing 71 like)
- CFAP418 (cilia and flagella associated protein 418)
- GPT2 (glutamic--pyruvic transaminase 2)
- TULP4 (TUB like protein 4)
- CASC3 (CASC3 exon junction complex subunit)
- MKNK2 (MAPK interacting serine/threonine kinase 2)
- HMGN4 (high mobility group nucleosomal binding domain 4)
- ASNS (asparagine synthetase (glutamine-hydrolyzing))
- ZMAT5 (zinc finger matrin-type 5)
- NFE2L1 (NFE2 like bZIP transcription factor 1)
- GPCPD1 (glycerophosphocholine phosphodiesterase 1)
- PSAT1 (phosphoserine aminotransferase 1)
- SYNE4 (spectrin repeat containing nuclear envelope family member 4)
- CLOCK (clock circadian regulator)
- GPATCH4 (G-patch domain containing 4 (gene/pseudogene))
- POLR1G (RNA polymerase I subunit G)
- IMMP2L (inner mitochondrial membrane peptidase subunit 2)
- CCDC85B (coiled-coil domain containing 85B)
- ASNSD1 (asparagine synthetase domain containing 1)
- ZNF646 (zinc finger protein 646)
- BPTF (bromodomain PHD finger transcription factor)
- SPRTN (SprT-like N-terminal domain)
- EEF2KMT (eukaryotic elongation factor 2 lysine methyltransferase)
- ANKRD44 (ankyrin repeat domain 44)
- TIPE1 (TNF alpha induced protein 8 like 1)
- SEMA4D (semaphorin 4D)
- ZNF749 (zinc finger protein 749)
- CD55 (CD55 molecule (Cromer blood group))
- EVI5L (ecotropic viral integration site 5 like)
- HS3ST1 (heparan sulfate-glucosamine 3-sulfotransferase 1)
- RNF166 (ring finger protein 166)
- ACY1 (aminoacylase 1)
- SLC6A8 (solute carrier family 6 member 8)
- KMT2B (lysine methyltransferase 2B)
- SNRNP35 (small nuclear ribonucleoprotein U11/U12 subunit 35)
- MYH15 (myosin heavy chain 15)
- KMT5A (lysine methyltransferase 5A)
- E4F1 (E4F transcription factor 1)
- FCHSD1 (FCH and double SH3 domains 1)
- ANKRD20A4P (ankyrin repeat domain 20 family member A4, pseudogene)
- TUBE1 (tubulin epsilon 1)
- TFCP2L1 (transcription factor CP2 like 1)
- FCHSD2 (FCH and double SH3 domains 2)
- GLT8D1 (glycosyltransferase 8 domain containing 1)
- ELOF1 (elongation factor 1)
- DENND4A (DENN domain containing 4A)
- AMPD1 (adenosine monophosphate deaminase 1)
- LMO4 (LIM domain only 4)
- CDPF1 (cysteine rich DPF motif domain containing 1)

Low expression (100):
- ALS2CL (ALS2 C-terminal like)
- SBSN (suprabasin)
- COL17A1 (collagen type XVII alpha 1 chain)
- SEC14L1 (SEC14 like lipid binding 1)
- ZNF654 (zinc finger protein 654)
- TGDS (TDP-glucose 4,6-dehydratase)
- PDE5A (phosphodiesterase 5A)
- SGSH (N-sulfoglucosamine sulfohydrolase)
- SCYL3 (SCY1 like pseudokinase 3)
- ZNF28 (zinc finger protein 28)
- CRYM (crystallin mu)
- TFPI (tissue factor pathway inhibitor)
- DHFR (dihydrofolate reductase)
- ZBED1 (zinc finger BED-type containing 1)
- CYP1A1 (cytochrome P450 family 1 subfamily A member 1)
- NOVA1 (NOVA alternative splicing regulator 1)
- NOL3 (nucleolar protein 3)
- BDH2 (3-hydroxybutyrate dehydrogenase 2)
- ATF6 (activating transcription factor 6)
- TCP11L2 (t-complex 11 like 2)
- ABHD4 (abhydrolase domain containing 4, N-acyl phospholipase B)
- ACBD5 (acyl-CoA binding domain containing 5)
- SEPTIN5 (septin 5)
- DHRSX (dehydrogenase/reductase X-linked)
- FBXO46 (F-box protein 46)
- PSEN2 (presenilin 2)
- LMCD1 (LIM and cysteine rich domains 1)
- HOXB4 (homeobox B4)
- EEPD1 (endonuclease/exonuclease/phosphatase family domain containing 1)
- DGAT1 (diacylglycerol O-acyltransferase 1)
- GBA1 (glucosylceramidase beta 1)
- SYTL4 (synaptotagmin like 4)
- ELF3 (E74 like ETS transcription factor 3)
- PARD6G (par-6 family cell polarity regulator gamma)
- CDK2AP1 (cyclin dependent kinase 2 associated protein 1)
- C12orf60 (chromosome 12 open reading frame 60)
- IGFN1 (immunoglobulin like and fibronectin type III domain containing 1)
- PTPRB (protein tyrosine phosphatase receptor type B)
- CUTA (cutA divalent cation tolerance homolog)
- TMEM59 (transmembrane protein 59)
- TMEM129 (transmembrane protein 129, E3 ubiquitin ligase)
- CPLANE1 (ciliogenesis and planar polarity effector complex subunit 1)
- PXYLP1 (2-phosphoxylose phosphatase 1)
- SCD5 (stearoyl-CoA desaturase 5)
- ALDH3B1 (aldehyde dehydrogenase 3 family member B1)
- B3GNT3 (UDP-GlcNAc:betaGal beta-1,3-N-acetylglucosaminyltransferase 3)
- NARF (nuclear prelamin A recognition factor)
- RAB24 (RAB24, member RAS oncogene family)
- MAFK (MAF bZIP transcription factor K)
- YAP1 (Yes1 associated transcriptional regulator)
- CCND3 (cyclin D3)
- MKRN3 (makorin ring finger protein 3)
- CASTOR2 (cytosolic arginine sensor for mTORC1 subunit 2)
- VIM (vimentin)
- FBXO17 (F-box protein 17)
- ANGPTL4 (angiopoietin like 4)
- PABIR2 (PABIR family member 2)
- EEIG1 (estrogen-induced osteoclastogenesis regulator 1)
- RASSF7 (Ras association domain family member 7)
- KDM5B (lysine demethylase 5B)
- OTUB2 (OTU deubiquitinase, ubiquitin aldehyde binding 2)
- HOXB7 (homeobox B7)
- DGCR2 (DiGeorge syndrome critical region gene 2)
- COL13A1 (collagen type XIII alpha 1 chain)
- TMEM184A (transmembrane protein 184A)
- SP110 (SP110 nuclear body protein)
- RETREG3 (reticulophagy regulator family member 3)
- CYP24A1 (cytochrome P450 family 24 subfamily A member 1)
- METTL22 (methyltransferase 22, Kin17 lysine)
- TRAF4 (TNF receptor associated factor 4)
- DHRS3 (dehydrogenase/reductase 3)
- MYC (MYC proto-oncogene, bHLH transcription factor)
- LMBRD1 (LMBR1 domain containing 1)
- LRRC49 (leucine rich repeat containing 49)
- RAC3 (Rac family small GTPase 3)
- DCLRE1A (DNA cross-link repair 1A)
- PPTC7 (protein phosphatase targeting COQ7)
- ARAP2 (ArfGAP with RhoGAP domain, ankyrin repeat and PH domain 2)
- FEM1A (fem-1 homolog A)
- FAM89A (family with sequence similarity 89 member A)
- SLC2A1 (solute carrier family 2 member 1)
- PCMTD2 (protein-L-isoaspartate (D-aspartate) O-methyltransferase domain containing 2)
- XBP1 (X-box binding protein 1)
- CDCA3 (cell division cycle associated 3)
- CCDC82 (coiled-coil domain containing 82)
- DES (desmin)
- TTYH3 (tweety family member 3)
- F2R (coagulation factor II thrombin receptor)
- VSIR (V-set immunoregulatory receptor)
- KDM3A (lysine demethylase 3A)
- PPP2R2D (protein phosphatase 2 regulatory subunit Bdelta)
- ALKBH6 (alkB homolog 6, nucleotide demethylase)
- TEAD2 (TEA domain transcription factor 2)
- MAFF (MAF bZIP transcription factor F)
- PCBD2 (pterin-4 alpha-carbinolamine dehydratase 2)
- LYSMD2 (LysM domain containing 2)
- CLN8 (CLN8 transmembrane ER and ERGIC protein)
- NMRAL1 (NmrA like redox sensor 1)
- ARRB1 (arrestin beta 1)
- MCTP2 (multiple C2 and transmembrane domain containing 2)

Link: https://pubchem.ncbi.nlm.nih.gov/compound/11705608
